Organism: Homo sapiens
Source: Harmonizome dataset LINCS L1000 CMAP Signatures of Differentially Expressed Genes for Small Molecules
Set type: small molecule perturbation
Association: gene-small molecule associations by differential expression of gene following small molecule perturbation
Measurement: gene expression by L1000 assay

Increased expression (38):
- DPYSL3 (dihydropyrimidinase like 3)
- TCF7L2 (transcription factor 7 like 2)
- KDM3A (lysine demethylase 3A)
- FXR1 (FMR1 autosomal homolog 1)
- AMDHD2 (amidohydrolase domain containing 2)
- SCD (stearoyl-CoA desaturase)
- TTK (TTK protein kinase)
- VPS28 (VPS28 subunit of ESCRT-I)
- GLUL (glutamate-ammonia ligase)
- TBL1X (transducin beta like 1 X-linked)
- NME4 (NME/NM23 nucleoside diphosphate kinase 4)
- RAD21 (RAD21 cohesin complex component)
- TPP1 (tripeptidyl peptidase 1)
- NUPR1 (nuclear protein 1, transcriptional regulator)
- CTDSP2 (CTD small phosphatase 2)
- CIT (citron rho-interacting serine/threonine kinase)
- PLK1 (polo like kinase 1)
- LMO3 (LIM domain only 3)
- TYROBP (transmembrane immune signaling adaptor TYROBP)
- YBX3 (Y-box binding protein 3)
- EPHX1 (epoxide hydrolase 1)
- FOXM1 (forkhead box M1)
- HMMR (hyaluronan mediated motility receptor)
- CD163 (CD163 molecule)
- ALDOC (aldolase, fructose-bisphosphate C)
- KIF2C (kinesin family member 2C)
- AURKA (aurora kinase A)
- NQO1 (NAD(P)H quinone dehydrogenase 1)
- NCAPD2 (non-SMC condensin I complex subunit D2)
- CRABP2 (cellular retinoic acid binding protein 2)
- NARF (nuclear prelamin A recognition factor)
- TKT (transketolase)
- AARS1 (alanyl-tRNA synthetase 1)
- PLAAT3 (phospholipase A and acyltransferase 3)
- ECI1 (enoyl-CoA delta isomerase 1)
- LYPD1 (LY6/PLAUR domain containing 1)
- TRIM2 (tripartite motif containing 2)
- KIF20A (kinesin family member 20A)

Decreased expression (52):
- 1060P11.3
- CDC42 (cell division cycle 42)
- JUN (Jun proto-oncogene, AP-1 transcription factor subunit)
- DUSP5 (dual specificity phosphatase 5)
- TFPI2 (tissue factor pathway inhibitor 2)
- CCND1 (cyclin D1)
- SIK1 (salt inducible kinase 1)
- PTPRN2 (protein tyrosine phosphatase receptor type N2)
- SOX9 (SRY-box transcription factor 9)
- F3 (coagulation factor III, tissue factor)
- DKK1 (dickkopf Wnt signaling pathway inhibitor 1)
- S100A2 (S100 calcium binding protein A2)
- SELENOP (selenoprotein P)
- TACSTD2 (tumor associated calcium signal transducer 2)
- PLAT (plasminogen activator, tissue type)
- DUSP4 (dual specificity phosphatase 4)
- JUNB (JunB proto-oncogene, AP-1 transcription factor subunit)
- ETS2 (ETS proto-oncogene 2, transcription factor)
- LIF (LIF interleukin 6 family cytokine)
- PPIF (peptidylprolyl isomerase F)
- ADAM19 (ADAM metallopeptidase domain 19)
- FOSL1 (FOS like 1, AP-1 transcription factor subunit)
- PHLDA1 (pleckstrin homology like domain family A member 1)
- GCH1 (GTP cyclohydrolase 1)
- COL6A1 (collagen type VI alpha 1 chain)
- MAFF (MAF bZIP transcription factor F)
- PHLDA2 (pleckstrin homology like domain family A member 2)
- EIF5A (eukaryotic translation initiation factor 5A)
- HSPH1 (heat shock protein family H (Hsp110) member 1)
- ENC1 (ectodermal-neural cortex 1)
- PLAUR (plasminogen activator, urokinase receptor)
- EGR3 (early growth response 3)
- STC1 (stanniocalcin 1)
- CDC25A (cell division cycle 25A)
- YRDC (yrdC N6-threonylcarbamoyltransferase domain containing)
- GCLC (glutamate-cysteine ligase catalytic subunit)
- CALM1 (calmodulin 1)
- HES1 (hes family bHLH transcription factor 1)
- LAMC2 (laminin subunit gamma 2)
- RRS1 (regulator of ribosome synthesis 1)
- KRT17 (keratin 17)
- PDGFA (platelet derived growth factor subunit A)
- BZW1 (basic leucine zipper and W2 domains 1)
- SLC26A2 (solute carrier family 26 member 2)
- EGR1 (early growth response 1)
- JAG1 (jagged canonical Notch ligand 1)
- HMGA2 (high mobility group AT-hook 2)
- NR4A2 (nuclear receptor subfamily 4 group A member 2)
- DSP (desmoplakin)
- PNP (purine nucleoside phosphorylase)
- MYC (MYC proto-oncogene, bHLH transcription factor)
- TNC (tenascin C)

Gene list: BRD-K87947369_VX-680_A375_6.0_h_10.0_um
